# 8d captopril

Organism: Rattus norvegicus
Source: Enrichr library TG GATES 2020
Set type: genes differentially expressed in rat or human cells and tissues after a compound
Resource: https://toxico.nibiohn.go.jp/english/

Genes (155):
Acsf2, Acsm2, Adamtsl4, Adh4, Adora1, Ahsp, Alas2, Albfm1, Aldh1a1, Aqp1, Arhgap11a, Arl6ip1, Aspm, Aurka, Aurkb, Bcl6, Bpgm, Bub1, Ca3, Ccna2, Ccnb1, Ccnb2, Cd14, Cd300c2, Cdc20,
Cdc25b, Cdc42ep4, Cdc73, Cdca3, Cdkn3, Cdr2, Cds2, Cenpf, Cenpk, Cenpw, Cidea, Cited2, Cldn10, Crem, Crybg2, Crym, Cyp2t1, Dlgap5, Dscc1, Ech1, Ect2, Egr1, Eif4ebp3, Esco2, Esm1,
Evc, Fasn, Fmo5, Foxm1, Gde1, Glyatl2, Gnmt, Grtp1, H2ax, Hamp, Hbb-b1, Hmmr, Homer1, Hyls1, Igfbp2, Il33, Impa2, INF2Q, Irs2, Kctd11, Kif11, Kif20a, Kif20b, Kif23, Klf10,
Knstrn, Cdk1, Lmnb1, LOC100909928, LOC100912167, LOC100912602, LOC102546992, Lox, Lrp3, Map4k4, Meox2, Mki67, E2f2, Mup4l1, Mx2, Nr0b2, Nr3c1, Nuf2, Nusap1, Olr59, Osbpl3, Pard3, Pbk, Pclaf, Pdgfra,
Pfkfb1, Pilra, Pla1a, Plekhb1, Poteml2, Ppp2r1b, Prc1, Prlr, Prodh1, Prr5, Pttg1, R3hdm2, Rab30, Racgap1, Rad51b, Rbl1, Rcan1, Rgs16, Sack1d, Scn1b, Sds, Shcbp1, Ska1, Slc10a2, Slc16a6,
Slc22a5, Slc22a8, Ca1, Slc46a1, Slco1a6, Smc4, Sparcl1, Spc24, Spc25, Srd5a1, Stac3, Stx18, Tcf19, Tiparp, Tm7sf2, Tmcc2, Tmed9, Tmem144, Tom1l2, Top2a, Trim24, Trim59, Tubb6, Uba7, Ubash3a,
Ube2c, Ube2o, Ugt2b34l1, Zbtb20, Zfp367
